Organism: Rattus norvegicus
Source: Enrichr library Drug Perturbations from GEO
Set type: genes differentially expressed after treatment with a drug or compound
Resource: http://www.ncbi.nlm.nih.gov/geo/

Up-regulated or higher (207):
A2ml1, Aass, Adgrg6, Akr1b15, Akr7a3, Angptl2, Ankrd63, Apod, Areg, Arhgap8, Nat8f3, Atp2a3, Atp6v1g3, Avp, Azgp1, B3galt4, Bcas1, Bcl2a1, Bcl3, Bglap, Bhlha15, Bmper, Bpifb1, C1qa, C4a,
C9, Cabs1, Calcb, Calr4, Ca9, Casp12, Ccl17, Ccl2, Ccl20, Ccl4, Cd14, Cd83, Cldn11, Cldn7, Clec4a, Clec9a, Cnpy1, Col13a1, Col8a2, Colec12, Comp, Cox6c-ps1, Cp, Csap1, Csf3,
Csf3r, Cst7, Cx3cl1, Cxcl10, Cxcl11, Cxcl16, Cxcl2, Cyp2e1, Cytl1, DDIT4L2, Dmbt1, Dmp1, Dnase1, Dtx3l, Duox2, Rnase3, Ednrb, F2, F5, Fam110c, Fbp1, Fezf2, Fgf13, Fgl1, Fgl2,
Fmo5, Fosl1, Foxa2, Fxyd2, Gbgt1, Gbp2, Gclc, Gclm, Gdf10, Gdf15, Gjb1, Gng2, Gng7, Gp2, Gpr83, Gpx3, Gsta1, Hmox1, Hpse, Htr6, Ibsp, Ier3, Ifit3, Il13ra2, Il1b,
Isg15, Itgb3, Kap, Kcne1, Kcnj1, Klk1, Lcn2, H2-q7-ps1, LOC100912470, LOC259245, Mup4l1, Depp1, Lcnl, Mup18, LOC686380, Lpal2, Prp2l2, Ly6c, Lysmd2, Maff, Mafk, Map3k8, Mbp, Mgat2, Mgp,
Mia, Mmp13, Mobp, Mpdz, Ms4a7, Mup5, Mxra7, Nfkb2, Nr4a3, Obp2b, Obp3, Osgin1, P4ha1, Pamr1, Pbsn, Phex, Pip, Pip4p2, Plat, Plaur, Plek, Plp1, Plscr1, Prg2, Prr15,
Prss32, Ptgs2, Pvr, Reg3g, Ecrg4, Glal, Col6a5, Elapor1, RGD1564318, Rrs1, Rtp4, S100a1, Scn7a, Selenom, Serping1, Sfrp2, Sfrp4, Sh2d4a, Sh3rf1, Slc15a3, Slc1a4, Slc40a1, Slc7a11, Sox18, Spp1,
Srxn1, Stbd1, Steap4, Sval2, Tagln, Tf, Tgif1, Tlr2, Tlr4, Tmem119, Tmem252, Tnfrsf12a, Trim54, Trpc2, Trpv6, Tsku, Tspan4, Txnrd1, Ubd, Usp18, Vil1, Vom1r101, Vom1r102, Vom1r90, Vom2r18,
Vom2r32, Vom2r40, Vom2r45, Vom2r53, Wdr38, Zc3h12a, Zswim7

Down-regulated or lower (393):
Lamc2, Cdkn3, Qpct, Thsd7b, LOC687609, Amelx, Dpysl5, Klk8, Serpinb3a, Trarg1, Sprr1a, Scn4b, Olfm1, Papss2, Arhgap11a, Lpcat1, Ctxn1, Gba3, Kprp, Ada, Ebf3, Lingo1, Sox11, Bub1b, Slurp2,
Penk, Sass6, Abcc5, Ppic, Ect2, Gng13, Ecm1, Psd3, Sult4a1, Endou, Rwdd2a, Cnga4, Clic3, Ralgps2, Mustn1, Gnal, Mslnl, Scrn1, Lce1d, Crmp1, Qdpr, Sdr16c5, Wnt10a, Hopx, Klk10,
Pdzrn3, Ggt1, Foxe1, Mt4, Defb4, Gstm5l, Kif20b, Rd3, Serpine2, Slc13a5, Muc5ac, Sprr1b, Lce3fl1, Plk1, Kcnmb4, Adcy3, LOC100912222, Enpp2, Fstl5, Rufy3, Frrs1, Tgm3, Myl1, Cnga2, Fabp5,
Calb1, Asprv1, Depdc1, Lingo2, Ube2c, Plekhb1, LOC103691977, Serpinb2, Gsta3l1, Chga, Stmn4, Cox6b2, S100g, Lama3, Actn3, Rrad, Abcd2, Tnnc2, Pla2g5, Serpinb12, Pcolce2, RGD1562704, Spink5, Dscam, Myl11,
Clca1, Krt1, Ano2, Cdyl2, Pcp4l1, Cdhr1, Ca2, Omp, Ckap2, Ccnb2, Auts2, Rab6b, Sgpl1, Neurod1, Ppp1r14c, Calml3, Lhx2, Bpifb4, Pttg1, Krt4, Tmsb15b2, Elovl2, Celf4, Sack1d, Drd2,
Ncam1, Plod2, Gnao1, Tchh, Stmn3, Plcxd3, Jakmip1, Kcna5, Aox4, Trps1, Np4, Gramd1c, Or8g23, Catsperz, Nsg1, Tmem117, Pdzd4, Mboat2, Krt78, Ncapd2, Wfdc18, Emp1, Olig1, Trim45, Slc7a5,
Krt10, Dlx1, Cck, Tmeff1, LOC100361900, Akr1c3, Fer, Adgrg2, Aif1l, LOC100361349, Cysrt1, Msx2, Wdr17, Sult2b1, Moxd1, Epb41l3, Elavl4, Mmel1, Them5, Ccna2, Cldn1, Hsd11b1, Npl, Maf, Loricrin,
Scg5, Bcl11b, Tspyl4, Krt13, Acta1, Cntn4, Slc12a4, Tfrc, Krt12, Crabp1, Galnt14, Dlg2, Ctrc, Kcnn2, Ooep, Cox4i2, Cenpw, Scn9a, Manea, Gli1, Wfdc5, Ccnb1, Ndrg4, Crct1, Armh4,
Cd55, Slc39a6, Slc17a6, Dact1, Aplp1, Ebf1, Reep1, C18h5orf46, B3galt5, Slc4a4, Rnf152, Tex15, Nusap1, Jph3, Ildr2, Pclaf, Rnf182, Hsd17b7, Tmprss11d, Pkp1, Arxes1, Fgf12, Morc4, Schip1, Fabp7,
Tgm1, Uchl1, S100a7l2, Arhgap24, Slc39a8, Tnni2, Scn1a, Acsl6, Xpr1, Dcdc2a, Cnfn, Cep57l1, Stom, Pitx2, Slc2a8, Ctnna2, Cyp1a2, H2bc21, Perp, Ckb, C20h6orf15, Fam111a, Slc15a1, Bend5, Ratnp-3b,
Sprr3, S100a5, Abca5, Calml5, Nxnl2, Nap1l5, Bpifb6, Prxl2b, Xiap, Sbsn, Gdpd3, Fam25a, Ndp, Rasl11b, LOC501038, Tmem45a, Cyp26a1, Fads2b, Dsp, LOC679475, Col17a1, Alpl, Cdk1, Bdh2, Kcnh1,
Mafb, GPR115, Kcnn4, Nkain3, Spag5, Gpc1, Defb1, Plppr3, Raver2, Id4, Faim2, Ambn, Rgs7, Gal3st4, Slc26a1, Grhl3, Nrn1l, Ttc23, Rcan1, Slc34a2, Scel, Gpx6, Eml2, Trim29, Bambi,
Gja1, Hr, Krt24, Cdca3, Ptp4a3, Mpped2, Cacnb3, Scara3, Tril, Bex4, Slc24a4, Nuf2, Kcnh4, Pimreg, Bub1, Ccdc184, Crabp2, Slc9b2, Pcnx2, Sox7, Dmkn, Tnmd, Rab11fip4, Scn3b, Pcsk1n,
LHFP, Elovl4, Stmn2, Gpha2, Kif22, Bnc1, Ly6g6c, Rab27a, Cyp2g1, Bmp4, Chst8, Lamb3, Nectin3, Vsnl1, Slurp1, Lrrc17, Klhl5, Mturn, Mef2b, Nsg2, Tbc1d12, Krtdap, Ebf2, Slc24a2, Pdlim4,
Rgs5, Sec14l2, Coxfa4l2, Rab3a, Cdca8, Muc2, Zcchc18, Fam13a, Pcdha2, Fndc1, Trio, Krt17, Trnp1, Tent5b, Stfa3, Afap1l2, Hpd, LOC100363606, Unc5b, Top2a, Rdh12, Espl1, Tmem132c, Or10g1b, Slc6a6,
Acsbg1, Paqr5, Ckm, Bcl11a, Gpsm2, Slc41a2, Knstrn, Cmip, Hs3st6, Cd44, Dsg1, Rtn1, Snap25, Dlx3, S100a7a, Cdkn2b, Kcnk4, Arg1

Set: formaldehyde 712 rat GSE7002 sample 3549
Study: GSE7002
